Organism: Mus musculus
Source: Enrichr library HDSigDB Mouse 2021
Set type: gene signatures collected for Huntington's disease research
Resource: https://www.hdinhd.org/

Genes (591):
Serp1, Rab5a, Btk, Fgf13, Aspdh, Ift81, Flvcr2, Serpinf2, Pitpnc1, Acsl5, Prpf19, Rhoc, Adam15, Sparc, Cdca7, Snai3, Gstk1, Lxn, Rps26, Igsf1, Txndc5, Naa35, Ifit3, Gclm, Polr2j,
Arhgap23, Hvcn1, Tmod4, Slc7a5, Ednrb, Alox5ap, Cmtm3, Shisa5, Sri, Ptpn6, Sfrp2, Guca2b, Lpar1, Ccn4, Mtfp1, Gpnmb, Rsad2, Pros1, Slc11a1, Mlxipl, Anxa3, Abcc9, Dpy30, Atp6ap2, Ms4a7,
Pank1, Tubb6, Mfap5, Cdr2, Casp1, Fbln2, Twf2, Psma3, Ccl7, Rab11fip3, Tcf21, Tuba1b, Csde1, Tlr2, Nutf2, Coa5, Fndc5, Rps6ka4, Cd274, Abhd5, Pcca, Tipin, Pdp2, Nfkbiz, Mad2l1,
Rab8b, Rmnd1, Arhgap45, S100a13, Gatb, Cd52, Plekho2, Lsmem1, Rgs10, Arpc5, Acss1, Chaf1b, Man2b1, Dct, Lrtm1, Tmem141, Gnb3, Htra1, Hfe, Slc6a9, Hexb, Pink1, Bmp1, Psme1, Dcakd,
Sh3rf2, Mxra8, Tmsb4x, Ptbp1, Kmt5a, Ctnnal1, Mkks, Rtn2, Svep1, Copz1, Sema3f, Nudt8, Cycs, Dmac2l, Hjurp, Grhpr, Cryba4, E2f2, Cps1, Fmc1, Cd14, Ptgis, Ahsp, Atp8b1, Kcnip2,
Lgmn, Lims2, Paip2b, Atp6v1h, Gmpr, Adprhl1, Gpt, Mcf2l, Pfkm, Sash3, Nme5, Rap1b, Plin3, Acads, Skil, Oxld1, C1qb, Gzmm, Slc40a1, Socs2, Egr1, Sh3bgrl, C1qc, Cavin3, Emp3,
Gnmt, Col6a1, Fcgr2b, Cstb, Asns, Spic, Ctse, Fbxl22, Wdr1, Panx1, Sh3bp2, Pcolce, Hrc, Lgals3bp, Tuba1a, Klf9, Nckap1l, Rhog, Cdca3, Cd44, H4c6, Schip1, Necap2, Slc25a47, Slc25a42,
Clpx, Cd300lg, Pml, Ccdc117, H2ac12, Vsig4, Ctf1, Mospd1, Prc1, Tyms, Zyx, Tef, Nacc2, Ifi30, Ssr4, Icam1, Ghr, Eif4a2, Foxred1, Tnxb, Ctsz, Pf4, Fos, Mns1, Lrrk1,
Azgp1, Msn, Ctsk, Akap7, Arhgef19, Cfp, Rhot2, Actn1, Casp4, Pts, Chpt1, Slc25a26, Phlda3, Dynlrb2, Pdlim2, Fam76a, Pex6, Rrm2, Scara3, Pfkp, Gnptg, Flt1, Tbxas1, Lhfpl2, Ank1,
Cercam, Cisd1, Lgals3, Dynll1, Cd55, Rsph1, Trem2, Dpp8, Arhgap30, Aqp1, Pbp2, P2ry13, Slc48a1, Dap3, Scube2, Timp4, Tmem70, Ch25h, Srpk3, Fga, Tubb2b, Gmfg, Slc4a1, Junb, Tango2,
Dhdh, Guk1, Macrod1, Tmem100, Etfdh, Rexo2, Whrn, Ano10, Rps6ka1, Pmp22, Ipo13, Mmp14, Cygb, Tbc1d10c, Arpc1b, Grsf1, Fstl1, Aldh3b1, Kank3, Klf1, Kcnab2, Slc41a3, C8g, Kyat3, Lig1,
Mif4gd, Arrdc4, Ndufs2, Axl, Srl, Pacrg, S100a11, Osmr, LTO1, Sprr1a, P2ry6, Plek, Olfml1, Pik3ip1, Drc8, Mrc1, Optn, Echdc2, Snx10, Ccl4, Cavin4, Tmt1b, Tgfbr1, Aup1, Gypa,
Fgg, Flna, Acy3, Pgm5, Pon3, Dag1, Pacsin3, Ankrd13a, Entpd5, Hk3, Tspan33, Ccl3, Cox6a1, Snx4, Hnrnpl, Mfap2, Rsl24d1, Oplah, Atpaf2, Aqp7, Carhsp1, Snrpd1, Mpp1, Sphk1, Ppm1k,
Dtymk, Scn4b, Medag, Ubap2l, Cxcl16, Cd68, Vim, Cybc1, Dbt, Tmem143, Timp1, H2az1, Acer3, Srxn1, Folr2, Rapgef4, Anxa1, Ckm, Gpx1, Ivd, Mvp, Camta2, Fxyd5, Efemp2, Idh3a,
Uap1l1, Ulk2, Nme1, Rhobtb2, Meox1, Sirpa, Trim10, Coro6, Rab32, Pld4, Klhl21, Cbr3, Tnnt1, Ric8b, Inpp5e, Nop58, Vegfd, Akap1, Spacdr, Myzap, Mybpc3, Fkbp4, Vat1, Sptbn1, Col16a1,
Ifitm2, Rdm1, Acy1, Klhl24, Emp1, Snca, Ttll1, Ldhd, Retsat, Nfe2, Abcb8, Spag5, Cog6, Gucd1, Pabpc4, L2hgdh, Rcan2, Ppif, Pmm1, Dab2, Slc22a5, Bgn, Col4a2, Fam234a, Cyba,
Dpysl4, Tufm, Fgfbp3, Rnf114, Rab3a, Lrrc14b, Ecm1, Klhdc1, Clec4d, Clu, Srd5a3, Pgap2, Pfkl, Hmox1, Ate1, Apod, Dele1, Apoe, Rcsd1, Bola2, Abcf2, Ttc19, Nupr1, Stat3, Cox8a,
Dynll2, Srm, Dgat2, Ccnb1, Ctsb, Adgre1, Tmsb10, Slc47a1, Mmp12, Slc25a37, Mllt11, Tspo, Slc22a1, Sec61b, Tsnax, Sspn, Cpt1b, Itgb6, Ahnak2, Unc93b1, Ube2b, Ap2b1, Reln, Rom1, Zdhhc7,
Trim47, Lpxn, Ly86, Arl11, C1qa, Ogdh, Ptges3l, Anxa5, Cd300ld4, Blvrb, Anapc16, Art5, Anxa2, Cxcl3, Eef1a2, Skap2, Aldh4a1, Fxn, Samd14, Fam111a, Nmral1, Sh3bgrl3, Socs3, Plin5, Nhlrc1,
Vasn, Osgepl1, Gchfr, Cmtm7, Tnni2, Camk2b, Capg, Cacna2d1, Ppp2r5c, Naprt, Nudt6, Sat1, Spryd4, Litaf, Gadd45g, Bckdha, Arhgdib, Mrps25, Tgfbr2, Hjv, Lrp12, Igfbp7, Col5a1, H2ac4, Birc5,
Apip, Loxl1, Stab1, Nusap1, Fen1, Reps1, Evi2a, Hspd1, Prelid1, Myl6, Dcun1d2, Irx4, Lynx1, Crct1, Ctsh, Cd84, Acss2, Tcea3, Lrrc10, Grn, Mov10l1, Prodh, Aif1, Ube3b, Lox,
Ncf4, C4b, Gdf15, Abca7, Myo1f, Nhp2, Nedd1, Cmtm8, Hcn2, Gpx7, Msrb2, Srpx2, Mmp2, Inpp5a, Nrros, Vkorc1, Coro1a, Pamr1, Selplg, Lat2, Lmna, Rab7b, Mfap4, Tnni3k, Tmc7,
Fahd2a, Spryd7, Tmem43, Cideb, Dusp28, Sptb, Wipi1, Selenof, Ppp3cc, Elovl1, Vcam1, Bin1, Pxmp2, Vldlr, Cotl1, Igf1, Kcnv2, Galnt1, Ier3, Rarb, Gnb1, Cep112, Entpd4, Ndufa8, Mob3a,
Tyrobp, Hmgcs2, Amz2, Slc25a11, Cpxm1, Eif4a1, Polrmt, Ftcd, Mreg, Rras, Kel, Adamts2, Mrpl4, C1qtnf4, Lcn2, Rrm1

Gene list: Genes Changed In The Heart Of Dox Treated FRDAkd Mice At 12 Wk GSE98790
Study: GSE98790
